Organism: Homo sapiens
Source: Harmonizome dataset LINCS L1000 CMAP Signatures of Differentially Expressed Genes for Small Molecules
Set type: small molecule perturbation
Association: gene-small molecule associations by differential expression of gene following small molecule perturbation
Measurement: gene expression by L1000 assay

Increased expression (66):
1060P11.3, AGT, AKR1B10, AKR1C1, AKR1C2, AKR1C3, ALDH6A1, AMACR, APOE, ASNS, BCHE, C6orf62, CBS, CCDC92, CCNB1IP1, CES2, CTBP1, DDIT4, EIF4EBP1, ERBB2, FAH, FTH1, GATM, GLUD1, GPER1,
GPX2, HERPUD1, HMOX1, ID1, IDH2, LPL, MAGED2, MAP1B, MINDY1, MME, MT1M, MTHFD2, MYO10, NR1D2, OGT, PCK1, PCK2, PDZK1IP1, PHGDH, PIK3R1, PSAT1, PTX3, QDPR, RBKS, RGS1,
SEL1L3, SESN1, SH3YL1, SHMT2, SLA, SLC1A4, SLC7A11, SNHG32, SPP1, SRC, TMT1A, TPD52L1, TXNIP, UGT2B28, XPOT, YARS1

Decreased expression (67):
- AMIGO2 (adhesion molecule with Ig like domain 2)
- BMP4 (bone morphogenetic protein 4)
- CALD1 (caldesmon 1)
- CCN1 (cellular communication network factor 1)
- CCN2 (cellular communication network factor 2)
- CD55 (CD55 molecule (Cromer blood group))
- CD59 (CD59 molecule (CD59 blood group))
- CD9 (CD9 molecule)
- CEMIP2 (cell migration inducing hyaluronidase 2)
- CLU (clusterin)
- COL6A3 (collagen type VI alpha 3 chain)
- CSRP2 (cysteine and glycine rich protein 2)
- CTBP2 (C-terminal binding protein 2)
- CXCL1 (C-X-C motif chemokine ligand 1)
- DUSP6 (dual specificity phosphatase 6)
- EDN1 (endothelin 1)
- EGR1 (early growth response 1)
- EGR3 (early growth response 3)
- ENC1 (ectodermal-neural cortex 1)
- EPHA2 (EPH receptor A2)
- F2RL1 (F2R like trypsin receptor 1)
- FAM3C (FAM3 metabolism regulating signaling molecule C)
- FDFT1 (farnesyl-diphosphate farnesyltransferase 1)
- FEN1 (flap structure-specific endonuclease 1)
- FHL2 (four and a half LIM domains 2)
- FILIP1L (filamin A interacting protein 1 like)
- FOSL1 (FOS like 1, AP-1 transcription factor subunit)
- GABRP (gamma-aminobutyric acid type A receptor subunit pi)
- HBEGF (heparin binding EGF like growth factor)
- HES1 (hes family bHLH transcription factor 1)
- HOXB6 (homeobox B6)
- HOXB7 (homeobox B7)
- ICAM1 (intercellular adhesion molecule 1)
- IER3 (immediate early response 3)
- IGFBP2 (insulin like growth factor binding protein 2)
- ITGB1BP1 (integrin subunit beta 1 binding protein 1)
- ITPR1 (inositol 1,4,5-trisphosphate receptor type 1)
- JAG1 (jagged canonical Notch ligand 1)
- KIF5C (kinesin family member 5C)
- LDLR (low density lipoprotein receptor)
- MT1E (metallothionein 1E)
- NR2F1 (nuclear receptor subfamily 2 group F member 1)
- NUAK1 (NUAK family kinase 1)
- PDHX (pyruvate dehydrogenase complex component X)
- PHLDA2 (pleckstrin homology like domain family A member 2)
- RGS4 (regulator of G protein signaling 4)
- SELE (selectin E)
- SERPINE2 (serpin family E member 2)
- SHC1 (SHC adaptor protein 1)
- SLC12A2 (solute carrier family 12 member 2)
- SLC16A3 (solute carrier family 16 member 3)
- SMS (spermine synthase)
- SOX4 (SRY-box transcription factor 4)
- SPRY2 (sprouty RTK signaling antagonist 2)
- SPRY4 (sprouty RTK signaling antagonist 4)
- TACSTD2 (tumor associated calcium signal transducer 2)
- TFF3 (trefoil factor 3)
- TFPI2 (tissue factor pathway inhibitor 2)
- TFRC (transferrin receptor)
- TGFBR2 (transforming growth factor beta receptor 2)
- THBS1 (thrombospondin 1)
- TIMP1 (TIMP metallopeptidase inhibitor 1)
- TM4SF1 (transmembrane 4 L six family member 1)
- TMEM158 (transmembrane protein 158)
- TPM2 (tropomyosin 2)
- TUBB4B (tubulin beta 4B class IVb)
- TUBB6 (tubulin beta 6 class V)

Gene list: BRD-K93123848_RAF 265_HEPG2_24_h_3.33_um
